Organism: Rattus norvegicus
Source: Enrichr library TG GATES 2020
Set type: genes differentially expressed in rat or human cells and tissues after a compound
Resource: https://toxico.nibiohn.go.jp/english/

Genes (82):
Acta1 Actc1 Adora2b Akap12 Arhgap6 Asf1a Btg2 C11h21orf91 Clic4 Cyp17a1 Dusp5 Exph5 Fam89a Fat1 Fbxo46 Fermt2 Fhl2 Fosl2 Foxa3 Fxyd2 Gnai3 Gstm3 Hrk Hspb8 Irx1
Itga6 Jun Jund Klf10 Limk2 LOC102546992 LOC102555400 LOC501038 Magi3 Map3k20 Mmd2 Msrb3 Myorg Ncdn Ndel1 Nfkb1 Nid2-ps16 Nr5a2 Onecut2 Osbpl3 Pdcl3 Pde4b Per2 Phlda2 Pip4p2
Plin2 Plxna2 Proser2 PRSS43 Rai14 Rassf1 Rell1 Rgs2 Rhob Rnd1 Rnf39 Rusc2 Slc25a42 Srf Srxn1 Stard13 Tceal8 Thrsp Tmcc2 Tmcc3 Tnfrsf12a Tpm4 Trak2 Trib3 Trim47
Ttpal Usp43 Vcl Wdr11 Wee1 Znrf3 Zyx

Gene set: 3hr phalloidin
